# SR 27897

Organism: Homo sapiens
Source: Enrichr library Proteomics Drug Atlas 2023
Set type: proteins whose abundance changes after treatment with a compound
Resource: https://www.nature.com/articles/s41587-022-01539-0

Up-regulated or higher (142):
MMACHC, MSX1, ING2, CABLES1, CR2, HPSE, ONECUT3, PCNX1, ZNF543, ESAM, ALDH1A1, ZBTB24, FAM219A, MDN1, CERK, CSNK1G2, KAT5, GRAMD2B, SEMA4G, CINP, RAB28, TOMM40L, BAIAP2, MALSU1, GLA,
MUTYH, DES, AFF3, FBXO31, MAP3K11, ABCB1, NEB, ANO8, ARSK, SP4, REV1, HES1, DEPDC1B, LMLN, NTAN1, RNF145, VMA22, CCDC91, SMAD3, RUSC2, LRIG3, RHBDD2, TRMT2B, ATP11A, TOP1MT,
LSM5, NUDT18, BHLHA15, STARD7, ADM, TYRO3, ZNF354A, PARPBP, HIF1A, MRPS12, HIPK2, ACTB, ZFYVE28, APBB1, SMIM19, SDCCAG8, CLASP1, B3GLCT, OTUB2, ZNF771, TNXB, SHQ1, SLC26A2, SS18L1, SET,
PLPP6, NADK, RTN4R, SLC10A4, FADS3, TMEM63C, ARHGAP22, RALGAPA1, RMND5B, SLC3A2, PLEKHG6, PBX3, MIEF2, KLHDC10, HOXA9, RBL2, ANGPTL4, E2F2, NFYA, COL6A3, CPA4, NR2C1, AMD1, TMTC2, CTNND2,
MCOLN3, DTNB, TSPAN5, FARP2, SLC2A3, RTN4RL2, SLC2A4RG, CEP89, DDN, ACTBL2, MYORG, STC2, TMEM9B, ARHGAP28, CRIM1, ATL1, IRF9, ZNF692, BORCS7, CBX7, FRY, PSEN1, ORC5, DMWD, ZNF341,
ZNRF1, SLC5A3, PDSS1, CDX2, TOR1AIP2, SOX12, DDX46, ZNF624, EPOP, NR2C2AP, ZNF263, SORBS1, CA8, PALB2, SH3RF2, ARID3A, TRPT1

Down-regulated or lower (145):
- CDK19 (cyclin dependent kinase 19)
- ZSWIM1 (zinc finger SWIM-type containing 1)
- FRRS1 (ferric chelate reductase 1)
- MXRA7 (matrix remodeling associated 7)
- B3GNT3 (UDP-GlcNAc:betaGal beta-1,3-N-acetylglucosaminyltransferase 3)
- LYPLA2 (lysophospholipase 2)
- SAMD12 (sterile alpha motif domain containing 12)
- CD99 (CD99 molecule (Xg blood group))
- ORMDL1 (ORMDL sphingolipid biosynthesis regulator 1)
- PPIC (peptidylprolyl isomerase C)
- DUSP14 (dual specificity phosphatase 14)
- RRAGC (Ras related GTP binding C)
- RNPEPL1 (arginyl aminopeptidase like 1)
- ZNF526 (zinc finger protein 526)
- MYO9A (myosin IXA)
- MYL6 (myosin light chain 6)
- ATG4D (autophagy related 4D cysteine peptidase)
- PMF1 (polyamine modulated factor 1)
- NUDT14 (nudix hydrolase 14)
- TPM3 (tropomyosin 3)
- FSD1L (fibronectin type III and SPRY domain containing 1 like)
- CDA (cytidine deaminase)
- MOSPD3 (motile sperm domain containing 3)
- SLC9A1 (solute carrier family 9 member A1)
- RAPGEF2 (Rap guanine nucleotide exchange factor 2)
- TJP3 (tight junction protein 3)
- PIP (prolactin induced protein)
- SLC19A2 (solute carrier family 19 member 2)
- SLC35A3 (solute carrier family 35 member A3)
- GAS2L1 (growth arrest specific 2 like 1)
- MCFD2 (multiple coagulation factor deficiency 2, ER cargo receptor complex subunit)
- STARD10 (StAR related lipid transfer domain containing 10)
- HNRNPC (heterogeneous nuclear ribonucleoprotein C)
- WDR19 (WD repeat domain 19)
- BLOC1S4 (biogenesis of lysosomal organelles complex 1 subunit 4)
- TEP1 (telomerase associated protein 1)
- RCAN3 (regulator of calcineurin 3)
- POC1B (POC1 centriolar protein B)
- ZBTB44 (zinc finger and BTB domain containing 44)
- KIAA1586 (KIAA1586)
- LDB1 (LIM domain binding 1)
- VWA5A (von Willebrand factor A domain containing 5A)
- ADIRF (adipogenesis regulatory factor)
- FAM222B (family with sequence similarity 222 member B)
- PICK1 (protein interacting with PRKCA 1)
- KBTBD11 (kelch repeat and BTB domain containing 11)
- RNF181 (ring finger protein 181)
- NRIP1 (nuclear receptor interacting protein 1)
- BSDC1 (BSD domain containing 1)
- ABHD2 (abhydrolase domain containing 2, acylglycerol lipase)
- PARP3 (poly(ADP-ribose) polymerase family member 3)
- PHETA1 (PH domain containing endocytic trafficking adaptor 1)
- TUBAL3 (tubulin alpha like 3)
- BOD1 (biorientation of chromosomes in cell division 1)
- ARHGEF3 (Rho guanine nucleotide exchange factor 3)
- LYPD3 (LY6/PLAUR domain containing 3)
- NHSL1 (NHS like 1)
- HSBP1 (heat shock factor binding protein 1)
- TTC7A (tetratricopeptide repeat domain 7A)
- DNAH5 (dynein axonemal heavy chain 5)
- QPCTL (glutaminyl-peptide cyclotransferase like)
- TCEA2 (transcription elongation factor A2)
- MTPN (myotrophin)
- GCSH (glycine cleavage system protein H)
- CPEB3 (cytoplasmic polyadenylation element binding protein 3)
- BORCS5 (BLOC-1 related complex subunit 5)
- TTYH2 (tweety family member 2)
- ZNF714 (zinc finger protein 714)
- HSCB (HscB mitochondrial iron-sulfur cluster cochaperone)
- USP33 (ubiquitin specific peptidase 33)
- ABAT (4-aminobutyrate aminotransferase)
- GID8 (GID complex subunit 8 homolog)
- FBXO45 (F-box protein 45)
- SGSM1 (small G protein signaling modulator 1)
- BTBD3 (BTB domain containing 3)
- BDNF (brain derived neurotrophic factor)
- FKBP2 (FKBP prolyl isomerase 2)
- VAV1 (vav guanine nucleotide exchange factor 1)
- GCH1 (GTP cyclohydrolase 1)
- FOSB (FosB proto-oncogene, AP-1 transcription factor subunit)
- TPM4 (tropomyosin 4)
- FTL (ferritin light chain)
- CALM2 (calmodulin 2)
- HLA-C (major histocompatibility complex, class I, C)
- GTF3A (general transcription factor IIIA)
- NUCB2 (nucleobindin 2)
- SHC4 (SHC adaptor protein 4)
- SLC6A8 (solute carrier family 6 member 8)
- TC2N (tandem C2 domains, nuclear)
- SRD5A3 (steroid 5 alpha-reductase 3)
- MSANTD3 (Myb/SANT DNA binding domain containing 3)
- RTN2 (reticulon 2)
- ABTB1 (ankyrin repeat and BTB domain containing 1)
- DOCK3 (dedicator of cytokinesis 3)
- PTMS (parathymosin)
- UNC13C (unc-13 homolog C)
- TTLL4 (tubulin tyrosine ligase like 4)
- ELMO1 (engulfment and cell motility 1)
- CLDN3 (claudin 3)
- AP1S2 (adaptor related protein complex 1 subunit sigma 2)
- PLSCR3 (phospholipid scramblase 3)
- TNNC2 (troponin C2, fast skeletal type)
- UQCRH (ubiquinol-cytochrome c reductase hinge protein)
- ASB1 (ankyrin repeat and SOCS box containing 1)
- TNS1 (tensin 1)
- RPLP1 (ribosomal protein lateral stalk subunit P1)
- SCAP (SREBF chaperone)
- F10 (coagulation factor X)
- ACVR1 (activin A receptor type 1)
- AZI2 (5-azacytidine induced 2)
- IRF7 (interferon regulatory factor 7)
- DBI (diazepam binding inhibitor, acyl-CoA binding protein)
- TCAIM (T cell activation inhibitor, mitochondrial)
- TM7SF3 (transmembrane 7 superfamily member 3)
- LOXL2 (lysyl oxidase like 2)
- RPLP2 (ribosomal protein lateral stalk subunit P2)
- WDR5B (WD repeat domain 5B)
- MYO15A (myosin XVA)
- MYL3 (myosin light chain 3)
- AASDH (aminoadipate-semialdehyde dehydrogenase)
- ZBTB43 (zinc finger and BTB domain containing 43)
- ATF3 (activating transcription factor 3)
- TMEM59 (transmembrane protein 59)
- ZSCAN25 (zinc finger and SCAN domain containing 25)
- ESYT2 (extended synaptotagmin 2)
- SATB2 (SATB homeobox 2)
- BMPR1B (bone morphogenetic protein receptor type 1B)
- TRIB3 (tribbles pseudokinase 3)
- NDUFAB1 (NADH:ubiquinone oxidoreductase subunit AB1)
- GGT1 (gamma-glutamyltransferase 1)
- TACSTD2 (tumor associated calcium signal transducer 2)
- DOCK11 (dedicator of cytokinesis 11)
- NAGS (N-acetylglutamate synthase)
- TLCD4 (TLC domain containing 4)
- TSC22D2 (TSC22 domain family member 2)
- TTC17 (tetratricopeptide repeat domain 17)
- IGSF8 (immunoglobulin superfamily member 8)
- TM7SF2 (transmembrane 7 superfamily member 2)
- ILRUN (inflammation and lipid regulator with UBA-like and NBR1-like domains)
- CDPF1 (cysteine rich DPF motif domain containing 1)
- CCDC158 (coiled-coil domain containing 158)
- TEN1 (TEN1 subunit of CST complex)
- GMIP (GEM interacting protein)
- RNASE4 (ribonuclease A family member 4)
- CHCHD4 (coiled-coil-helix-coiled-coil-helix domain containing 4)
